Organism: Homo sapiens
Source: Harmonizome dataset Carcinogenome Chemical Perturbation Carcinogenicity Signatures
Set type: small molecule perturbation
Association: gene-small molecule perturbation associations by differential expression of gene following small molecule perturbation
Measurement: gene expression by L1000 assay

Increased expression (51):
CARMIL1 E2F2 RPL39L INTS3 ABHD4 SSBP2 KDM5D MELK RAB21 CETN3 MLC1 ODF2 GOLPH3 BACE2 PIBF1 TCFL5 DHRS11 EIF1AY RSAD1 MCPH1 DDX3Y TTC27 WDR70 DENND2D AGBL5
NFE2 TOMM34 ABCC4 SLC26A2 TBCE MCRS1 ZNF428 SATB1 EXOC2 RNF14 TADA2A PDPN SEH1L ARB2A ALX1 GOLGA3 FER SLC6A15 GABARAPL2 CTDSP1 PCOLCE2 MYBL2 ZNF165 PURA ADA
LPIN2

Decreased expression (65):
- OXA1L (OXA1L mitochondrial inner membrane insertase)
- PARP2 (poly(ADP-ribose) polymerase 2)
- ITGAE (integrin subunit alpha E)
- YME1L1 (YME1 like 1 ATPase)
- MSN (moesin)
- PGAM4 (phosphoglycerate mutase family member 4)
- C2CD5 (C2 calcium dependent domain containing 5)
- TSPAN4 (tetraspanin 4)
- CCNB1IP1 (cyclin B1 interacting protein 1)
- CIAPIN1 (cytokine induced apoptosis inhibitor 1)
- APEX1 (apurinic/apyrimidinic endodeoxyribonuclease 1)
- ENOPH1 (enolase-phosphatase 1)
- SLC35F2 (solute carrier family 35 member F2)
- FCN1 (ficolin 1)
- IER3 (immediate early response 3)
- METTL17 (methyltransferase like 17)
- FGR (FGR proto-oncogene, Src family tyrosine kinase)
- SMC1A (structural maintenance of chromosomes 1A)
- MSMO1 (methylsterol monooxygenase 1)
- TKT (transketolase)
- ANXA2 (annexin A2)
- CIDEB (cell death inducing DFFA like effector b)
- DYSF (dysferlin)
- AP1G1 (adaptor related protein complex 1 subunit gamma 1)
- NEDD8 (NEDD8 ubiquitin like modifier)
- FCER1G (Fc epsilon receptor Ig)
- SUPT16H (SPT16 homolog, facilitates chromatin remodeling subunit)
- THAP11 (THAP domain containing 11)
- P2RX5 (purinergic receptor P2X 5)
- FLCN (folliculin)
- LSM5 (LSM5 homolog, U6 small nuclear RNA and mRNA degradation associated)
- SGK1 (serum/glucocorticoid regulated kinase 1)
- NUP54 (nucleoporin 54)
- ASPA (aspartoacylase)
- DIP2C (DIP2 acetate--CoA ligase C (putative))
- TM9SF1 (transmembrane 9 superfamily member 1)
- SYTL2 (synaptotagmin like 2)
- ARPP19 (cAMP regulated phosphoprotein 19)
- H2AZ1 (H2A.Z variant histone 1)
- ITGAM (integrin subunit alpha M)
- PUDP (pseudouridine 5'-phosphatase)
- SMPDL3A (sphingomyelin phosphodiesterase acid like 3A)
- THBS1 (thrombospondin 1)
- IL1RAPL1 (interleukin 1 receptor accessory protein like 1)
- USP3 (ubiquitin specific peptidase 3)
- HMGCR (3-hydroxy-3-methylglutaryl-CoA reductase)
- REEP5 (receptor accessory protein 5)
- COTL1 (coactosin like F-actin binding protein 1)
- CRY2 (cryptochrome circadian regulator 2)
- TINF2 (TERF1 interacting nuclear factor 2)
- DBNDD1 (dysbindin domain containing 1)
- MAG (myelin associated glycoprotein)
- EPHA2 (EPH receptor A2)
- SLC22A3 (solute carrier family 22 member 3)
- RNASE4 (ribonuclease A family member 4)
- DCX (doublecortin)
- NKG7 (natural killer cell granule protein 7)
- PLEKHA1 (pleckstrin homology domain containing A1)
- KLHL2 (kelch like family member 2)
- CST7 (cystatin F)
- SRD5A2 (steroid 5 alpha-reductase 2)
- NFKB1 (nuclear factor kappa B subunit 1)
- DNM3 (dynamin 3)
- CILK1 (ciliogenesis associated kinase 1)
- TUBA4A (tubulin alpha 4a)

Gene list: CRCGN016_MCF10A.TP53.M_24H:F10
eugenol 100.46 um perturbation at 24 h in MCF10A.TP53.M (Carcinogenome)
